# LJP006 MCF10A 24H-geldanamycin-0.12

Organism: Homo sapiens
Source: Enrichr library LINCS L1000 Chem Pert
Set type: genes differentially expressed after treatment with a drug or compound
Resource: https://clue.io/

Up-regulated or higher (182):
ACKR3, ACSF2, ADCY9, ADD3, AGR2, AKR1C1, AKR1C2, ALDH5A1, ANGPTL2, APOD, AQP1, ARL6IP5, ATP9A, AVPI1, BCAM, BNIP3L, C1orf54, C1QB, CALCOCO1, CBLB, CCN5, CCNG1, CCNG2, CCPG1, CD14,
CD55, CDK19, CEBPA, CELF2, CEP57, CFB, CFD, CHST12, CLEC3B, CLIC5, COL4A5, COLEC12, CPE, CRYAB, CST3, CTDSPL, CTSK, CXCL14, CYFIP2, DAB2, DAG1, DCN, DDR1, DDX17, DEFB1,
DHCR24, DHRS3, DLG5, DPT, DRAM1, DSP, EPAS1, EPHX1, ERBB2, ERBB3, ERBB4, F13A1, FABP4, FAXDC2, FBLN1, FEZ1, FOXO4, FTH1, FXR1, GABARAPL1, GAS1, GATA3, GDF15, GLUL, GM2A,
GOLGB1, GPNMB, GPRC5B, GPX3, GPX4, GSE1, GSN, GSTM3, H2AC6, H2BC12, HBP1, HEY1, HLA-E, HOXA5, IDS, IFITM1, IGFBP3, IRF9, JUP, KCNJ2, KDM5B, KIF2C, KIZ, KLHL24, LAMP2,
LGALS3BP, LGR4, LMBRD1, LTBP3, LXN, MAGED2, MARCHF6, MATN2, MFAP5, MXI1, MYO6, NDRG1, NOVA1, NR3C1, NUPR1, OPTN, ORAI3, OSR2, P4HTM, PAM, PAMR1, PBX1, PBXIP1, PDCD4, PDGFD,
PDIA3, PEG10, PERP, PIK3C2B, PIK3R3, PLCB1, PLPP3, PLXNB2, PNRC1, PPL, PRSS23, PSAP, PTGES, QPRT, RAB5B, RALGDS, RARRES1, RASGRP1, RCN1, RNASE1, RND3, ROBO1, RPS27L, S100A4, S100P,
SELENOP, SEMA3C, SERINC3, SGCE, SH3BGRL, SPINT1, ST6GALNAC2, SULT1A1, SYNE2, TENT5A, TFAP2A, TFPI, TMEM45A, TRIM29, TRIM8, TRPS1, TSC22D3, TUBA1A, TXNIP, UCP2, VAV3, VNN1, VTCN1, VWA5A, WBP1L,
WDTC1, WIPI1, XIST, YPEL5, ZNF292, ZNF91, ZSCAN31

Down-regulated or lower (137):
PUS7, MELK, MALL, SUV39H1, CYCS, IER3, PRPF4, NOP16, LMNB2, UCHL5, NOLC1, NXT1, MCM10, EMG1, PRKCA, LRP8, SPATS2L, CDC6, DUSP6, SERPINE2, UPP1, TNC, EGR1, EREG, EIF4E,
EZH2, F3, STEAP1, CCNA2, IER2, HNRNPAB, INHBA, PRKD3, NRG1, RRS1, GLIPR1, DIMT1, COL9A3, POLR1G, CSE1L, TFF3, ELK3, LIPG, DKK1, LSM7, FEN1, CTPS1, CCND1, RRM2, LEF1,
GAL, NAV3, TNFRSF12A, SRM, EIF2S1, SERPINE1, S100A2, HMGA2, EXOSC2, MYBL2, CCN1, GBP1, C1QBP, DUSP4, DPH2, BOP1, RANBP1, DBF4, ODC1, PFAS, ITGA6, DTL, PRPS1, FOSL1, PDSS1,
PUM3, TMEM158, COTL1, RFC2, THBS1, FAM216A, CDC25A, NET1, CDK4, WDR43, DDX21, RXYLT1, MCL1, GART, NPM3, ABCF2, DKC1, CCNF, MAK16, EIF5A, CDC20, VRK1, SRSF6, ADRB2, MCM4,
DNM1L, HBEGF, EMP1, CD24, MCM3, POP5, GINS2, MCM6, SLC25A15, POLR3G, PNP, NUP98, LTF, PHLDA2, AK4, TIMM13, NOP56, PSMG1, MCM5, PHLDA1, SLC25A32, TACC3, CEP15, PLEKHJ1, EIF4EBP1,
ABCE1, NETO2, GINS1, SLC20A1, RPS4Y1, SRSF7, UAP1, LBR, CENPU, FABP5, GCH1, MUC5B
